Organism: Mus musculus
Source: Enrichr library RNAseq Automatic GEO Signatures Mouse
Set type: genes differentially expressed between conditions of a GEO RNA-seq study

Up-regulated or higher (250):
4930523C07Rik Abca8a Abca9 Abcc9 Ace Acta2 Adamts12 Adamts1 Adamtsl1 Adgrd1 Adgrl3 Aff1 Aldh2 Angptl4 Antxr1 Antxr2 Aoc3 Apobec3 Apoe Apold1 Aqp1 Arid5a Atf3 Axl B2m
Bcam Bgn Boc C1s1 C3 Cacna1c Cask Cav1 Cav2 Cavin2 Ccn1 Cd248 Cd300lg Cd34 Cd44 Cd74 Cd81 Cdh13 Cdon Cebpd Chd9 Cldn5 Clmp Clstn1 Cnn1
Col14a1 Col15a1 Col17a1 Col18a1 Col4a5 Col4a6 Col5a3 Col6a2 Cp Cped1 Creb5 Ctsc Ctss Cybb Cyp4b1 Dcn Depp1 Dll1 Dll4 Dnajb1 Dock10 Dpep1 Dpysl2 Dpysl3 Dusp1
Ebf1 Ecm1 Ecm2 Egfr Egr1 Ehd2 Emilin2 Emp1 Ephx1 F13a1 Fabp4 Fat2 Fat4 Fbln2 Fbln5 Fbn1 Fcgrt Flna Flnc Fndc1 Fos Fzd4 Gas1 Gas6 Gas7
Gask1b Gem GM15662 Gpihbp1 Gprc5b Grip2 Gsn Gstm1 H2-Q4 Hspa1a Hspa1b Htra1 Htra3 Icam1 Ier2 Ier3 Ifitm2 Ifrd1 Igfbp5 Igfbp7 Igha Igkc Irf1 Irf2bpl Irf6
Irs1 Itga6 Jam2 Jun Junb Jund Kcnj2 Krt14 Krt5 Lama2 Lama3 Lama4 Lamb3 Lamc2 Lars2 Lgr4 Lratd2 Lsp1 Ltbp4 Ly6a Ly6c1 Mafb Man2a2 Map3k20 Matn2
Mbnl1 Medag Mgll Mmp12 Mmrn2 Mpeg1 mt-Atp8 Mtrnr2l7 Myh11 Myl9 Nbea Nf1 Nfia Nfib Nfix Nfkb1 Nfkbia Arc Notch1 Notch3 Nr4a1 Nrg1 Nrp1 Nxn Ogn
Papln Pcdh7 Pcdhgc3 Pde4b Pi16 Plau Plek Plekhb1 Plekho2 Plxdc2 Postn Prelp Ptgs2 Ptprb Ptprg Pxdn Rasl12 Rassf2 Rbms3 Reln Rgs5 Rhoj Rhoq Rnase4 Zfp36
Rnf213 RP24-560O24.2 Runx1 Cd36 Selenop Sema3c Serping1 Shroom3 Sik1 Sirpa Slc39a8 Slit3 Sntb2 Socs3 Sorl1 Spry1 Ssbp2 Stab1 Steap4 Sting1 Syne2 Synpo2 Tagln Tcim Tgfb1i1
Tgfbr2 Thbs1 Thbs2 Timp2 Timp3 Timp4 Tm4sf1 Tmem132a Tmem176a Tmem176b Tmem204 Tmem252 Tnfaip3 Tnfrsf11a Tnik Tnxb Tril Vwa1 Zbtb20 Zbtb4 Zcchc24 Zeb2 Zfp36l1 Zfp521 Zhx3

Down-regulated or lower (250):
Hif1an, Wnk3, Plxnb1, Dynll2, Obsl1, Slc13a4, Klhl26, Tfeb, Tmem106a, Plagl1, Rbms2, Zdhhc13, Nos2, Tmem37, Lgals3, Polg, Lipg, Mbnl3, Rbbp7, Kank1, Uba6, Lonrf3, Phf13, Pip5k1a, Arf2,
Otud5, Ddr1, Lepr, Mdh2, Poldip3, Ipp, Tmem150a, Ctsj, Ankrd13a, Bahd1, Rhox9, Gigyf2, Bkgd, Hmgn2, Anxa11, Serpinb6b, Sin3b, Slc16a1, Kdm1b, Inf2, Bend4, Llgl2, Basp1, Atp11a, Dlk1,
Slc38a6, Igf2, Pcbp1, Snx9, Las1l, Krt7, Nrk, Stra6, Niban2, Vdac1, Creb3, Zim1, Tdrp, Ing1, Slc30a1, AI661453, Kazn, Hic2, Abcb1b, Arhgef6, Ncbp2, Septin9, Morc4, Hmgn1, Peg3,
Trim41, Acadm, Peg10, Bcar3, Ass1, Bbx, Pak1ip1, Ppp2r2c, Rps2, Cul4b, Serpinb9g, C2cd2, Pmpca, Maged2, Jade1, Exoc3l4, Dsc2, Rhox5, Slc19a2, Unc119b, Dsg2, GM10040, Rap2c, Dlx3, Cts6,
Fbxo21, Parm1, Zwint, Atp6v1b2, Kat14, Fignl2, Acsl3, Slc6a2, Dhcr24, Serpinb9e, Zbed4, Serpinb9b, Hsd17b4, Foxo4, Tbrg1, Pex13, Cul7, Rps4l, Frmpd1, Brd3, N4bp2, Dusp9, Cyb5r3, Sfmbt2, Senp2,
Wdr31, Ldhb, Ube2o, Dld, Ube2q2, Ankrd33b, Pde10a, Afap1l2, Gm13341, Rnd2, Zfp36l3, Trim6, Igf2bp2, Slc4a2, Dnaja2, Lgals9, Phlpp2, Mta3, Slc45a4, Wwc1, Atxn10, Hbb-bs, Serpinb9f, Htatsf1, Slc2a1,
Ywhag, Rtl1, Kit, Jade3, Ubfd1, Cd164, Slc16a3, Ppfibp2, Serpine2, Plbd1, Gga2, Adra2b, Zfp655, Adgrg6, Tpcn1, Slc38a1, Etfa, Klhl13, Hmgn5, Gtf2h1, Ca4, Mest, Abcd4, Amot, Brpf3,
Golm1, Slco4a1, Zc3h15, Usp1, Kat7, Ctsq, Hbb-bt, Morf4l2, Gata2, Bclaf3, Gm13340, Trpv2, Clip2, Rnf4, Cmtm4, Pbx2, Slc35f5, Tead4, Optn, Gpr137b, Gm11410, Aamp, Ezr, Tardbp, Caskin1,
Zfp568, Stmn1, Rhox6, Tns3, Eps8l2, Slc7a1, Slc38a4, Ube2z, Cdkn1c, Snap91, Fstl3, Nub1, Apobr, Hba-a1, Anp32b, Cds1, Krt8-ps, Prkcz, Maged1, Tro, Tfpi, Limk2, Ripor1, Fbxl19, Tead3,
Ctr9, Hand1, Mtmr4, Rnf128, Srgap3, Slc40a1, Olr1, Lasp1, Slc22a23, Erlin2, Lgalsl, Fam53c, Pcgf5, Fxyd6, Eif1a, Cd63, Mfn1, Arl6ip1, Dlg5, Sack1g, Maoa, Septin5, Zfp667, Arid3a, Ash2l

Set: Mapping Allelome Tissue-Specific Allelic GSE75957 31
Study: GSE75957
